# CPC014 A549 24H-v4877-10.0

Organism: Homo sapiens
Source: Enrichr library LINCS L1000 Chem Pert
Set type: genes differentially expressed after treatment with a drug or compound
Resource: https://clue.io/

Up-regulated or higher (128):
ABRAXAS2, ACKR4, ACOX1, ADAMTS7, ADAMTS8, AGBL5, AKR1C2, ALDOB, AMACR, AMBP, ANKRA2, APC, ARF3, ARHGAP33, ARHGAP35, ARID1A, ARL6IP4, ATXN2L, B9D2, BAP1, BAX, BEST2, BMP15, BMP8B, C11orf71,
CA12, CACNA1B, CACNG5, CCDC59, CCNA1, CCND2, CCP110, CD44, CDC40, CDK13, COCH, COL2A1, COPZ2, CRISP1, CSNK1G2, CST8, CYP2A7, CYP2J2, DCTD, DDX42, DENND6B, DGCR8, DHRS12, DNAAF2, DNASE1L3,
DR1, ECH1, EGFR, EI24, ELAC2, EN1, EPOR, ERBB3, F7, FAM174C, FBN1, FGF8, FYN, GADD45A, GCFC2, GHR, GRK6, GSC2, H2BC4, HCG4B, HDGFL3, HERC6, HFE, HNF4G, HNRNPL,
HOMER2, HTATSF1, IER3IP1, IGFBP1, IGHA1, IL22RA1, ITGB5, KCND2, KIF18B, LHFPL6, LILRB3, LOC220594, MAP3K4, MPC2, MPIG6B, NFIB, NOP10, NPTN, NUDCD3, OGFRL1, PCMT1, PDE4A, PDS5A, PIP4K2B, PLSCR3,
POU5F1P4, PPFIBP2, PPP1R17, PPP6R1, PRCP, PRPSAP2, PTPRO, RAB3GAP2, RASA1, RASL12, RPS6, SLC17A7, SORBS3, SPEN, ST8SIA3, TAF1A, TCP10L3, TEDC2, TJP1, TLCD3A, TRIM13, UTP14A, UTP25, VGLL4, VWA7,
XK, ZNF816, ZNF91

Down-regulated or lower (160):
AASDHPPT, ACTN4, ACTR5, ACVR1, ADCK2, ADRA1A, ADRB2, AGO2, AIMP2, AKT3, ALDOB, AMIGO2, ANK1, ANK2, ANKRD12, ANXA2P2, AOX1, APBB2, APOB, ARAP2, ARHGAP12, ARHGAP25, ARID4B, ARMH3, ASCL1,
ASPN, ATP6V1D, ATP9A, AUP1, B3GALT1, B4GALT3, BAIAP3, BAZ2A, BCLAF1, BECN1, BGN, BTBD7, BTG3, CABIN1, CACNA1I, CASKIN2, CBLB, CCHCR1, CCL5, CD63, CD81, CD86, CD8A, CD8B, CDC27,
CDHR1, CENPC, CEP135, CFLAR, CGGBP1, CHD3, CHRNA4, CLCNKB, CLEC4M, CLN3, COBLL1, COIL, COPB2, CRB1, CRIM1, CRISP3, CROCCP3, CRYBB1, DBP, DENR, DIAPH1, DICER1, DLEC1, DMAC2L, DNAH17,
DNAI2, DNAJB4, DNAJC4, DNM2, DPF2, DSP, ECHDC1, EHD1, EHMT1, EIF1AX, ELK4, ELP5, EML3, EMX1, EP300, EPS8, ERAP1, ERGIC3, ERLIN1, ESD, EVA1B, EYA2, EZR, FBXO11, FDFT1,
FGA, FKBP1A, FOXM1, GABRR2, GJD2, GLOD4, GNB1, GNL3L, GNPAT, GPRASP3, GYS1, HAP1, HEBP1, HFE, HLA-DPA1, HLF, HLTF, IL12A, IL16, JMJD6, KCND3, KPNB1, LINC00574, MAP4K4, METTL4,
MTCL1, MYO1F, NELFB, NMT1, NOC2L, NPR2, P3H2, PAPPA2, PDIA3, PMAIP1, PMM2, POP4, PSPH, PTK2B, PTMA, PTPRA, PUS7L, QTMAN, RAC2, RB1, RNMT, RPAP1, SCAND1, SIGLEC8, SMNDC1,
SPICE1, SUPV3L1, TAPBPL, TASOR2, TMCO1, TMEM258, UBE2J1, USP14, ZNF148, ZNF365
